Set: GSE172020 0 V 3 TESTOSTERONE MOUSE
Species: Mus musculus
Database: Enrichr library RummaGEO DrugPerturbations 2025
Study: GSE172020
Set type: genes differentially expressed after treatment with a drug or compound
Resource: https://rummageo.com/

Up-regulated or higher (857):
Rrh, Stab2, Mgst3, Lgals3bp, Tbxas1, Slc22a23, Gjb6, Ripor1, Nrep, Sytl3, Npr1, Tkt, Apoc1, Acvrl1, Ano8, Pmaip1, Mcl1, Usp36, Marchf10, Pcp4l1, Cdh13, Cadm4, Mpst, Slc2a4, Sun2,
Fam53b, Ctsb, Hadhb, B3glct, Anp32a, Fads1, Rtn4rl1, Mgst1, Atp13a4, Cnnm1, Cited1, Gdpd5, Robo2, Slc17a2, Plxna1, Apela, Ptpro, Hcar1, Pheta2, Epas1, Pdk4, Septin11, Fkbp9, Zcchc24, Tm4sf1,
Rgs2, Speg, Csrp1, Rdh16, Lmod1, Impa2, Plat, Syngap1, Smtnl2, Gcat, Hip1, Rigi, Id3, Dzip1, Rtp4, Adm2, Diaph1, Cytip, Atp8b2, Lmx1b, Slc1a5, Scn5a, Itm2c, Uba7, Efnb1,
Sfxn4, Cers4, Npl, Usp11, Ctso, Slc39a5, Efnb2, Slc34a3, Vav3, Dlg4, Bhmt, Miox, Kcnip2, Prom1, Ly75, Mdfic, Cdin1, Irf9, Adamtsl2, Idh1, Pdxk, Sall2, Hoxb8, Sdc1, Trmt9b,
Ninl, Phyhipl, Foxi1, Galm, Gstt1, Crip2, Plekhh2, Prdx4, Snx32, Adss1, Myo1d, Vamp2, Txndc16, Kank3, Gpr160, Pmp22, Grik5, Hivep3, Zfp467, Triqk, Nectin1, Ak5, Rassf6, Hsd3b7, Mbl2,
Kank2, Wt1, Elovl6, Spag4, Shbg, Rpia, Clic3, Grhl2, Sv2a, Fbln7, Nes, Afm, Fam3c, Shmt1, Tle2, Ihh, Cd200, Aqp6, Pklr, Adamts16, Fmnl3, Stc2, Rcn2, Stim1, St3gal2,
Hspa12a, Cpne4, Lamc1, Tspan2, Ano1, Shf, Aebp1, Rnf43, Gsg1l, Dnm1, Srgap1, Cdk18, Prkra, Sirpa, Pla2g7, Kazn, Plekhh3, Fmo1, Dpys, Zfp385b, Sntb1, Csrnp3, Myom2, Syngr1, Lxn,
Camk1g, REN, Zfp629, Nfe2l2, Cdc42ep1, Slc4a3, Arfrp1, Ube2c, Gdpd2, Cox6b2, Mogat2, Xpnpep2, Acsf2, Maoa, Cntfr, Adgra2, Lhfpl2, Phgdh, Sh3kbp1, Pfkl, Cdkl1, Slc13a1, Ptprc, Dennd2b, Rcsd1,
Pygb, Slc35f1, Tcf7l1, Syt9, Lbh, Fbxo21, Zbtb47, Smim36, Naaa, Tle4, Ttc22, Fam25a, Gja5, Lyplal1, Patz1, ZNF7, Acot7, Sema4g, St6gal1, Ablim3, Serpina6, Nipal2, Cnp, Slc36a2, Slc12a3,
Kif12, Ints6l, Stard8, Tmem72, Agmo, Efemp1, Large2, Hadha, Srcin1, Nfe2l1, Des, Cbr1, Wnk4, Tspoap1, Sdccag8, Txndc5, Umps, Podxl, Robo3, Prxl2b, Gpat3, Syp, Aldoc, Slc25a23, Septin10,
Igfals, Cotl1, Cln3, Slit2, Septin1, IFI27L2, Pde2a, Sgpp2, Kynu, Sparcl1, Ctbp2, Notch1, Asap1, Dio1, Itpr3, Spp1, Mpp2, P3h4, Sptlc3, Sipa1l2, Igsf9, Synpo, Parva, Grk3, ZNF395,
Sema3g, Arl6ip5, Cish, Arhgef17, Acap3, Ankrd24, Slc22a3, Pcdh12, Rgs3, Elovl2, Erbb2, Dkk3, Jag1, Ctsc, Anxa6, Fabp1, Sall1, Tmem43, Epb41l3, Pjvk, Hacl1, Foxq1, Il18bp, Nrp1, Armcx2,
Fam20c, Arl4c, Armcx3, Eif4e3, Me3, B3galnt1, Gys1, Mapkapk3, Septin9, St3gal6, Fcmr, Chst1, Gcgr, Eva1c, Gtf2ird2, Dhrs7, Slc31a2, Nox4, Mcam, Mrc2, Cela1, Setd7, Dennd2d, Sh3bp1, Padi2,
Setd4, Mycbpap, Gas1, Naaladl1, Chst15, Apmap, Pigp, Aida, Nkain1, Col5a2, Ak1, Cd300a, Syt17, Rab3b, Khsrp, Pls3, Ggh, Esam, Myof, Coro2b, Elf4, Cavin1, Il10rb, Myrf, Sfrp2,
Tmem35a, Cand2, Pfkm, Cldn7, Plaat3, Tbc1d2b, Kcnk1, P3h2, Rfx4, Fgf10, Abhd6, Rab12, Tekt5, Fabp7, Gsto1, Fbxo44, Cd34, Cdh16, Capg, Pgbd1, Tpcn1, Cd81, Cebpa, Gimap8, Gpx8,
Smad9, Slc22a8, Neurl1b, Nphs2, Pgap2, Papss2, Pgrmc1, Ambp, Hpgd, Celf2, Hjurp, Morn4, Hirip3, Tbx3, Inpp5a, Acsl5, Rrm1, Cnn3, Klhdc9, Daw1, Ptk7, Tbkbp1, Rab8b, Sorbs2, Tanc1,
Eif2ak4, Eng, Pdk1, Bcam, Tspan7, Nrip2, Ccdc136, Itgb5, Acsl1, Sh2d4a, Gfi1, Cavin2, Rin3, Ap1m2, Slc9a1, Steap2, Sema4a, Drc10, Colq, Nol3, Axl, Mfsd12, Comp, Igfbp2, Oat,
Pcolce2, Trh, Pea15a, Cpt1b, Epb41l4a, Exoc3l2, Myadm, Tacc1, Dysf, Plekha1, Rai2, Fdft1, Fam117a, Abcc3, Apbb1, Asrgl1, Ca14, Niban2, Pitrm1, Shisa7, Slc44a3, Creg1, Casp3, Pde4a, Arvcf,
Kirrel1, Gpr162, Dpp7, Mmrn2, Evl, Slc6a8, Mab21l4, Tube1, Gprc5b, Kctd1, Rtkn, Sh3bgrl, Serping1, Nbeal2, Them6, Ephb3, Arsa, Irf8, Col15a1, Stra6, Aunip, Rap1gap2, Mpzl2, Top3b, Ptprs,
Nfkb1, Sfrp1, Lix1, Slc6a4, Marveld1, Bambi, Flt3l, Kcnc2, Hsbp1l1, Cbx6, Cdh3, Pecam1, Itpr2, Casz1, Slc5a11, Akap7, Mxra7, Ttc3, Cdh5, Bmp1, Gimap4, Gas6, Slc3a2, Rasgef1c, Recql4,
Olfml1, Slc7a8, Abcb1b, Lrrc75a, Sema3b, Rdh11, Map3k12, Hoxd8, Frk, Aplp2, Emp2, Ppp1r9b, Ormdl3, Itgb4, Cpne2, Tgfb2, Pcolce, Endod1, Bhlhe40, Gypc, Pde4b, Maged2, Nherf2, Sfxn2, Vopp1,
Aoc3, Kcnab2, Cyp4v3, Foxc2, Clic6, Prss12, Id1, Baat, Tspan6, Rcn1, Lgals9, Pgap3, Stom, Klf6, Mal2, Smtn, Ptpn18, Arhgef9, Cfi, Ddn, Hoxa4, Galr2, Paqr5, Mypop, Tppp,
Adcy6, Tceal8, Fam13a, Lctl, Midn, Sytl1, Atp1b2, Efhd1, Mxra8, Ddc, Serpini1, Id4, Cnksr1, B2m, Trim46, Dusp6, Nap1l5, Sh3bp4, Hoxb9, Thbd, Hexa, Prkg2, Ccdc39, Slc40a1, Ehd3,
Vstm5, Acaa2, Cttnbp2, Dse, Slc39a13, Hkdc1, Scg5, Grip2, Cpn1, Wfdc2, Iffo1, Socs2, Cd9, Srpk2, Prss23, Tfpi, Stx1a, Plin3, Slc27a1, Cmtm7, Snx33, Pdpn, Pros1, Angptl8, Pid1,
Ablim2, Tceal9, Cdc42ep2, Fam234b, Tmprss6, Cdkn1c, Sms, Abcc5, Acacb, Maob, Epcam, St3gal1, Cdk1, Kyat3, Tm6sf2, Radx, Golm1, Slc7a2, Mmd, Prodh2, Shisa4, Prkar1b, Smad7, Xpnpep1, Tdrkh,
Hao2, Abcc4, Rhbdf1, Alkbh6, Dpp4, Fzd3, Mgat4a, Gpr146, Xdh, Krabd3, Tgfb1i1, Fam161a, Insc, Bcl11b, Cdc42ep4, Slc7a7, Anxa4, Myh1, Hoxc8, Hsd17b14, Tspyl4, RNASET2, Selenow, Zbtb7c, Kif3c,
Snx8, Nbl1, Epb41l1, Prr5l, Spc24, Kifc2, Tmem150c, Slc7a9, Psma1, Prkag2, Wipf1, Rtn4, Rgmb, Agt, Art4, Osbpl5, Alpl, Ckap4, Metap1d, Mxd1, Ogdhl, Map2k1, Tenm4, Limch1, Tmem98, Dipk1b,
Prickle1, Stxbp1, Tmem218, Sulf1, Gpr12, Etnk1, Hspb8, Perm1, Ephx1, Atoh8, Atp1a3, Slc25a4, Xcr1, Angptl2, Cerk, Fam174b, Rasl10b, Pla2g12a, Pkm, Acsm1, Rnf150, Septin6, Gpc1, Esyt1, Mdk,
Uroc1, Ehd2, Slc16a10, Ephb4, Fam81a, Tmc4, Dnase1l1, Fancc, Timp2, Hfe, Col18a1, Syt3, Tie1, Myo10, Gata3, Fbln1, Grb14, Man2b2, Arhgap4, Nphs1, Tlcd5, Prap1, Serpinh1, Ncald, Itga3,
Itm2b, Klhdc8b, Zdhhc1, Kifap3, Mical2, Plbd1, Pitpnm3, Elk3, Lpcat1, Pnma8b, Scrg1, Dock6, Hoxd10, Cadps2, Gc, St14, Csrnp1, Hgfac, Rgs5, Dap, Bex4, Pnpla7, Abcc1, Ms4a2, Nudt4,
Plxnb1, Pygl, Cep70, Spns2, Cdh6, Pacs1, Scarb1, Nr1i2, A4galt, Parp12, Ppp1r1a, Tgm2, Mgll, Fam110a, Plpp5, Sfxn3, Sncg, Ggt6, Muc1, Gprasp3, Dnajc27, Rasa3, Hes1, Slc44a2, Gatm,
Prlr, Hemk1, Plpp1, Hoxb5, Ppp1r18, Tbc1d8, Map3k20, Alb, B3gnt7, Tnfsf12, Ckb, Cfap69, Pdzd7, Ccdc88c, Cnn2, L3hypdh, Tcea2, Bcat2, Fbxl16, Slc14a1, Mthfsd, Tmem65, Il6ra, Tesc, Plagl1,
Il17re, Nt5c3b, Cd1d1, Sstr3, Ssu2, Shd, Usp13, Ccdc68, Hoxb6, Tspan8, Sparc, Acss1, Flna, Tmem38a, Gabrq, Phactr1, Rxrg, Sulf2, Igfbp7, Lhfpl1, Cyth3, Mansc1, Daam2, Pbxip1, Cabcoco1,
Zc4h2, Sox4, Plcd4, Twsg1, Itga1, Drc2, Flvcr1, Tmsb4x, Gnb5, Ank, Farp1, Fam222a, Rapgef4, Trim68, Angptl3, Rhbdl3, Spc25, Gga3, Metrn, Crb2, Mpzl1, Tuba1a, Tspan9, Vim, Cacna1g,
Vgll4, Apoe, Rdh13, Zfp503, Celsr2, Nynrin

Down-regulated or lower (1290):
Grsf1, Shroom1, Gphn, Brap, Tuft1, Tmem87b, Psmd11, Slc13a5, Bcl6, Cdc42se1, Cbr4, Rdh10, Fbf1, Xpot, Mien1, Nxpe3, Adh5, Tmem150a, Mccc1, Senp5, Hspb6, Spsb2, Rad51c, Acy3, Sel1l,
Usp20, Fuca2, Sh3d19, Sephs2, Ppp1r16b, Dnajc1, Popdc3, Dnajc2, Tmbim4, Dgkg, Nucb2, Unc119b, Parp11, Afmid, Cmas, Ttc36, C1rl, Klhl2, Cystm1, Afap1l1, Crbn, Map1lc3a, St7l, Slc33a1, Slc6a15,
Rab38, Pcdh1, Dedd, Cpap, ZNF444, Lrp11, Tm4sf20, Ldhd, Bdh1, Arl6ip1, Tmem254, Slc16a9, Csgalnact1, Ilrun, Otop3, Gpc4, Slc25a51, B4galt5, Hbegf, Igf2bp1, Tmem183a, Bltp3b, Psmd13, Ppt2, Nudt8,
Col6a6, Ccser1, Abcd3, Acad10, Dgkd, Mcm6, Ptma, Xylb, Dao, Arhgef19, Metap1, Myorg, Pmpca, Sp5, Entpd5, Cct6b, Ctbs, Coro6, Gfm1, Epop, Peds1, Impa1, Tle3, Psmd10, Mocs2,
Nlrp6, Ralgps2, Ireb2, Ccl28, Uqcc5, Kif1c, Adm, Sh3gl2, Clip4, Fmnl1, Slc30a5, Clcn4, Smpd2, Arpc5l, Pbrm1, Ccdc6, Ppp2r1b, Ttr, Csad, C1galt1, Mfsd11, Lacc1, Dhdds, Tpk1, Dync1li1,
Psen1, Rnf5, Pknox1, Atg12, Trnt1, Tpmt, Fbxo22, Snx1, Upb1, Crot, 2900026A02Rik, Pxmp4, Pals1, Inpp5f, Eif4g3, CNTNAP5, Aspdh, Ppp1r16a, Cct6a, C1galt1c1, Ndfip1, Mvd, Atp13a3, Stt3b, Atg13,
Rffl, Lpcat3, Bco2, Cbx4, Pepd, Msantd3, Gk5, Pno1, Nxph4, Sdr39u1, Pigk, Sugct, Cyp7b1, Kcnk5, Erc2, Mapda, Adh7, Dhx29, Eid2, Larp1b, Cfap20dc, Mpg, Glis1, Entpd7, Hsd17b11,
Braf, Habp4, Ly6e, Pak1, Osbpl10, Galnt3, Kcng1, Pecr, Man1a, Syt14, Syngr2, Tiam2, Mtfr1, Mmadhc, Aass, Yeats2, Dnajb11, Castor1, Chuk, Bbs7, Mocos, Trps1, Ftcd, Hsd11b1, C1qtnf3,
Raf1, Spag9, Tsga10, Vti1a, Ide, Rnf145, Inmt, Susd3, Aldh8a1, pc, Tdrp, Srd5a2, Pdhx, Tti1, Rprd1b, Trpv4, Abcc2, Eif4e, Xkr6, Phyh, Cmtm4, Smim44, Hspd1, Sord, Rer1,
Cideb, Selenop, Smcp, Inpp5b, Acads, Ammecr1, Trp53inp1, Mas1, Ankrd29, Yipf5, R3hdm1, Degs1, Rnft1, Lztr1, Tsku, Myl6b, Masp2, B4galnt4, Golt1b, Tomm70a, Tm7sf3, Osbpl5, Zbtb8os, Ido2, Ivd,
Vcp, Shtn1, Hpn, Anks1b, Nit2, Osbpl6, Psmc1, Wdfy1, Fbxo10, Styk1, Mapk1ip1l, Dnajc13, Arfgap3, Mxi1, Pcbp3, Phlda2, B3galt5, Wipi1, Tpd52, Etfa, Fbxw11, Tmem174, Pth1r, Srr, Wipi2,
Ero1b, Marchf2, Mtif3, Cers6, Arhgef5, Slc39a14, Chmp6, Gmpr, Mep1b, Myo15b, Asxl3, SLCO1B3, Lypla1, Cnot9, Harbi1, Stard3nl, Pnkd, Pcyox1l, Sypl1, Psmd2, Slc41a2, Chd9, Upp2, Trim25, Hexb,
Cert1, Nubp1, Treh, Nrxn2, Sltm, Cndp2, Zcchc9, Usp4, Uhmk1, Slc27a2, Nop9, Slc22a6, Rab11fip3, Ndel1, Irf6, Txnl1, Tstd2, Ankrd33b, Rufy3, Ncs1, Lrpap1, Mrpl20, Med14, Mpc1, Hectd1,
Gcnt2, Srpk1, Rab5if, Rab3ip, Nit1, Stbd1, Slc39a11, Parp10, Alk, Rmnd5b, Itfg1, Zbtb20, Rpf2, Sec23b, Fgfr4, Snx5, Hmgcs1, Rpl3l, Rbbp4, Dus1l, Irgq, Pgm1, Siah2, Mia3, Cib1,
Erich4, Clcn3, Setd3, Mvb12b, Mrs2, Pex11a, Abhd5, Setmar, Usp8, Eif4g2, Cacul1, Tacc2, Slc18a1, Ttyh2, Ddx52, Gsap, Kcmf1, Itpripl1, Cfap44, Glg1, Ntn1, Pawr, Gsdme, Psmc2, Ppm1m,
Dhrs1, Gas2, Ace, Tmem167, Hnf1b, Grhpr, Smlr1, Azgp1, Gck, Trib2, Ecsit, Cct3, Calml4, Gpt, Asb13, Smarca2, Bpnt1, Trappc9, Rbm11, Slc29a3, Frmd4b, Thoc7, Selenoo, Bphl, Memo1,
Dnaja1, Coq9, Osbpl3, Wdr55, Prob1, Prex1, Ankrd44, Tm4sf4, Tmed10, Sft2d1, Mfap3l, Actl6a, Tomm20, Adgre5, Tmigd1, Gfm2, Irf5, Ubiad1, Cnot11, Mep1a, Zfp518b, Ifrd2, Acss2, P4hb, Fam98a,
Apeh, Hapln1, Oxr1, Slc1a4, Prkcz, Frzb, Tmprss9, Cpq, Txndc11, Nmt1, Il5ra, Serinc1, ADH1C, Lrp12, Grtp1, Mfn1, Usp14, Dcaf10, Arhgap15, Ccdc71l, Sra1, Tmem192, Sdc2, Rnf11, Rpl3,
Pank1, Tspan13, Fam8a1, Chpt1, Unkl, Mtmr12, Sash1, Angptl7, Cxadr, Hdlbp, Capza1, Vill, Med28, Maip1, Sh3bp2, Castor2, Cckar, Tubb4b, Tmem87a, Arsb, Fdx1, Slc16a2, Clptm1l, Mogat1, Etv6,
Tlcd4, Letm1, Tcp1, Atpsckmt, Samd8, Dcun1d4, Abhd14b, Sqstm1, Eddm3b, Mycn, Vwa1, Nploc4, Map2k5, Fuca1, Hsp90ab1, Pdia3, Erp44, Ugp2, Arl1, Nt5e, Hyal2, Mtmr2, Cd47, Cldn18, Pdlim2,
Farsb, Patj, Mast2, Nadk, Sh3bp5, Bsdc1, Nherf4, Anapc7, Ttc39c, Mob4, Rtn4ip1, Mtfr1l, Apcs, Plpp2, Strap, Nlrx1, Furin, Ergic1, Mark3, Ldha, Tmem120a, Rundc3a, Abhd2, Selenos, Acadl,
Slc22a2, Cyb5r3, Fkbp5, Golm2, Vangl1, Slc17a3, Rangap1, Decr1, Enpp2, Psmd1, Slc20a2, Abhd3, Suco, Pnpo, Hsf2bp, Gnai1, Gatad1, Eri2, Kmo, Pcca, Herc4, TP53BP2, Cbs, Mtmr11, Secisbp2l,
Tmem25, Arpp19, Ubxn4, Prok1, Abcg2, Rad23b, Edem1, Apoh, Gucd1, Gorasp1, Cldn10, Armc12, Nlrc4, Cadm1, Itih1, Kyat1, Il6st, Apobec2, Npm3, Adhfe1, Fbxo7, H6pd, Cycs, Retreg3, Plxdc2,
Vwa8, Fcamr, Adamts15, Ccdc91, Arf1, Smad2, Trim63, Prkd3, Klc4, Khdrbs2, Tmppe, Cdc37l1, Acat1, Pde6a, Sdhaf1, Srrm1, Scrn2, Tiparp, Hoga1, Psmd6, Sucnr1, Aifm3, Glb1l2, Ghdc, Map3k4,
Gpd2, Tmem106b, Mcm10, Clcn7, Pank3, Fam131c, Rab5a, Rab32, Ccdc152, Rnf103, Shoc1, Cct8, Dcaf13, Depdc1b, Rad21, Enpp3, Snx7, Nipsnap1, Ctsh, Dpp3, Ugcg, Cd36, Med8, Spats2, Slc12a6,
Rad51d, Rars2, Gcdh, Itih2, Ints2, Rhoc, Snap29, Rtp3, Surf4, Cfb, Aven, Prcp, Ltap1, Atg5, Fbxo36, Sec24c, Cfap68, Ergic2, Irs4, Snx27, Kif20b, Uggt1, Psap, Foxred2, Akirin2,
Derl1, Shmt2, Etv1, Rlf, Uap1, Fhl1, Tmem41a, Cd55, Bcat1, Adipor1, Whamm, Rpf1, Ksr2, Dera, Tmem267, Idi1, Cfap20, Pon2, Ggct, Cox15, Nudt12, Hsd17b2, Pex11g, Lama1, Aars1,
Nsfl1c, Ralgps1, Trip4, Ghrl, Smap1, Mlycd, Scrn3, Trim37, Gna14, Pyroxd1, Fth1, Htatip2, Rpn2, Galns, Rnf169, Ahcy, Scap, Dleu7, Mindy2, Gclm, Nek7, Paip1, St8sia1, Ptpra, Chdh,
Il22ra1, Galc, Vps8, Tango2, Ostm1, Gmppb, Cryaa, Vps50, Gnpat, Col19a1, Agtrap, Agps, Lactb, Gss, Hprt1, Ybx1, Dnajb6, Dusp22, Mia2, Ap3s1, Pigr, Coq3, Arhgap10, Ramp3, Gspt1,
Mtor, Rnaseh2b, Larp4b, Tgm7, Tmem237, Cdc45, Pdss1, Wsb2, Cutc, Hibch, Marchf8, Pdxdc1, Josd1, Ctps1, Dcaf12, Ubxn8, Wdr81, Galnt18, Tmem144, Astn1, Tspan3, Cdcp1, Slc35h1, Pyroxd2, Phc1,
Tbcd, Reep5, Atrnl1, Ccz1, Cyp2e1, Best1, Clptm1, Pabpc1l2b, Nwd2, Rexo5, Stx3, Tec, Slc35a3, Dars2, E2f5, Sgtb, Hus1, Aoah, Mb21d2, Slc30a2, Cpped1, Uso1, Dnajc22, Klhdc10, Fam163a,
Galnt1, Jkamp, Rnf10, Paqr7, Spats2l, Pex3, Cyb5a, Stard7, Pex7, Cyb561d2, Ccser2, Ctxn3, Pals2, Ppp1r21, Dnph1, Trim7, Ech1, Acad9, Kif21a, Dusp4, Slc25a21, Slc6a9, Kpna4, Rnf181, Fbxo40,
Cdk6, Fzd5, Neurl1a, H3c13, Aspg, Tgfbrap1, Lactb2, Marchf6, Dnah9, Cmtm6, Eif5, Atp11a, Gpr155, Hsd17b12, Gbf1, Arsg, Sec11a, Psmd14, Oxsm, Glb1, Cblc, Casp8, Bcl10, Fars2, Coro1c,
Tex2, Pole4, Trabd2b, B3galnt2, Rwdd2b, Rxra, Degs2, Coro2a, Macrod2, Rhbdd2, Slc46a3, Ca4, Hmbs, Hvcn1, Psmc4, Slc12a7, Fbxo8, Tcaim, Lrrc28, Med21, Rpn1, Thoc3, Fah, Ctr9, Fancd2os,
Adrb2, Tmem178, Acbd5, Slc17a4, Pi4ka, Mrps18b, Serpinf2, Sorcs1, Sntg2, E2f3, Cers2, Tmem161b, Mettl26, Acox1, Pierce2, Nt5c3, Adgra3, Pink1, Plekha8, Jagn1, Tbc1d22b, Etnk2, Mrpl44, Pomt1, Lpl,
Dcst1, Papss1, Pgpep1, Def8, Glyctk, Mgat2, Snrnp200, Hmgcl, Arl5a, Gusb, Dhfr, Ttll4, Far1, Tm2d2, Gorasp2, Yaf2, Mindy3, Mad2l2, Ipp, Ssx2ip, Cbx8, Aco1, Cradd, Mkrn1, Malt1,
Mlxipl, Klhl8, Reps2, Slc35d2, Sbk1, Gtf3c6, Cpe, Ttc7b, Arhgap42, Lclat1, Scp2, Neurog2, Tulp3, Pex5l, Frrs1, Rpap3, Ggt1, Stam2, Nme7, Myh7b, Ptpn1, Clcn5, Anapc16, Dnajc25, Stx16,
Xpr1, Ctnna2, Lrrk2, Rassf2, Kcnj15, Snx6, Slc37a4, Gdi2, Il18, Babam1, Pnpla8, Amacr, Iah1, Fech, Sptlc1, Keap1, Prkdc, Slc9d1, Cdkl2, Wnk2, Slc35d1, Arhgap17, Shisa5, Mtrex, Mllt11,
Derl2, Tspan5, Sh3glb1, Haao, Pctp, Mapkap1, Mtmr10, Gsr, Acot9, Sipa1l1, Adrm1, Tmbim6, Abcb7, Usp10, Nacc1, Hgd, Mast3, Fam217a, 4833439L19Rik, Mlec, Tc2n, Dnajb12, Proc, Slc1a1, Sumf1,
Ciapin1, Rab29, Timm9, Slc35b1, Mcat, Micu2, Irak1, Wbp1l, Zdhhc2, Evc, Rap1b, Tlcd2, Mindy1, Rps27a, Atg3, Heca, St3gal3, Prxl2a, Me1, Rab2a, Ssr1, Atosa, Sec24a, Etnppl, Helb,
Tbx10, Lcmt2, Stradb, Cul2, Clpx, Entr1, Glrx, Tkfc, Rpp40, Mcfd2, Cyp4b1, Chst11, Hspa5, Galnt14, Zfp830, Fbxo9, Sod3, Tmem62, Nans, Pipox, Dglucy, Acox3, Capn8, Pafah2, Ttbk2,
Macroh2a2, Odc1, Cep44, Slc26a1, Fto, Snx31, B4galt1, Eci2, Marchf5, Sil1, Arhgap1, Nudt9, Ufsp2, Tcf24, Kat2b, Serp1, Arpc2, Gab1, Bhmt2, Rnf180, Psmc6, Recql, Plaa, Fut8, Pacc1,
Asb11, Psmd7, Mtch2, Slc35b4, Cdc50a, Rdh5, Trpc1, Snn, Ca9, Sptlc2, Ssr3, Fads3, Tmed4, Extl1, Fmo5, Lgals8, Ywhaz, Srp72, Slc18b1, Chst7, Tmem125, Ciao1, Lrrc3, Coasy, Slc52a2,
Lrrc58, Pfdn2, Slc44a4, Cux1, Tmem229a, Nfya, Hunk, ZNF280B, Lmbrd2, Xrn2, Glt1d1, Zwint, Psmb5, Usp39, Pllp, Klhl24, Zkscan1, Map2k6, Hacd2, Nrbf2, Mpped2, Lysmd4, Opa3, Lrrc19, Sgpp1,
Pgam5, Tram1, Ubac2, Cldn2, Nr1h4, Ufm1, Crybg1, Sephs1, Cyb561, Cers5, Ift122, Crtap, Tram2, Slc17a5, Nudt19, Ankib1, Rgl1, Rfesd, Anpep, Ttpa, Exoc6, Sugp1, Echdc2, Wdtc1, Hook2,
Perp, Smim10l2a, Fbxl2, Zfp697, Mplkip, Khdrbs3, Hnf4a, Omd, Ugdh, Slc12a2, Pttg1ip, Tmc6, Sec61a1, Henmt1, Cpox, Rabggta, Muc5b, Chac2, Slc6a4, Sap30, Ufd1, M6pr, Ppp3cc, Psmd12, Arhgef39,
Mrpl16, Ppm1j, Map3k7cl, Mturn, Chd3, Herc3, Pgm3, Lap3, Pdk3, Tbc1d13, Aldh9a1, Anxa13, Gkap1, Hykk, Riok3, Slc25a48, Tmx1, Hsp90aa1, Ddah1, Ears2, Vdac1, Igf2r, Srp19, Acot12, Znrf2,
Myom3, Wwp1, Pdzrn3, Slc52a3, Ugt8a, Enpp6, Mrps10, Psmb7, Aqp11, Ugt3a1, Cryz, Misp3, DEFB116, Twf1, Kcnj8, Fam120a, Rab23, Abracl, Mapk13, Klhl5, Sfxn1, Armc1, Mcur1, Ubr2, Hnrnpab,
Abtb2, Slc7a13, Hemk2, Cndp1, Mpped1, Rnf187, Fras1, Ciao2a, Smpdl3a, Nhp2, Ncbp1, Nfs1, Zfp706, Gcnt1, Nckap1, Pmpcb, Depdc7, Ptgr3, Nusap1, Mkrn2os, Rad54l2, Slc17a1, Hps3, Etfdh, Aldh5a1,
Agpat3, Slc33a2, Slc5a8, Arf4, Ankrd13c, Tnfrsf11a, Gfer, Ush1c, Synpr, Gpr137b, Tm9sf1, Olfm4, Psme4, Ccdc122, Naxd, Blmh, Gmnc, Vil1, Sec24d, Csnk1g3, Tmem26, Rab1b, Por, Chmp1a, Lpgat1,
Hrg, Pgap6, Osbpl9, Atg4a, Syn3, Timm17a, Dnaja4, Il34, Rad23a, Spata6, Hira, Dyrk2, Nt5dc2, Tmem176a, C1d, Ankrd65, Ephx2, Rmdn3, Ovol1, Sirt7, Slco3a1, Il13ra1, Srd5a1, Serinc3, Msrb1,
Ppcs, Pisd, Grpel2, Tmem86a, Adtrp, Igf1r, Eml5, Acsm3, Boll, Pm20d1, Pnp, Nalf2, Igsf5, Lbr, Lama3
